CPC005 VCAP 24H-metergoline-10.0
Homo sapiens, Enrichr library LINCS L1000 Chem Pert

Set type: genes differentially expressed after treatment with a drug or compound
Resource: https://clue.io/

Up-regulated or higher (27):
ABL1, AKT1, ARHGAP28, ATOSB, C5, CA12, CACYBP, CASQ2, CBFA2T2, CDK2, CDKN2D, CEP97, CFAP45, CHRDL1, CIZ1, CLPX, CLTA, CRB1, DLGAP1, DNAJC9, DSG2, EP400, MSH6, NOTCH1, PIGF,
SHTN1, SPP1

Down-regulated or lower (4):
- CRYGC (crystallin gamma C)
- PDIA6 (protein disulfide isomerase family A member 6)
- MAP2K7 (mitogen-activated protein kinase kinase 7)
- AP3D1 (adaptor related protein complex 3 subunit delta 1)
